Organism: Homo sapiens
Source: DSigDB
Evidence: expression signature from Connectivity Map microarrays

Down in HL60 cells (240):
DIDO1 DUSP6 CAMLG MDN1 SPP1 BCL2 GRAMD4 CCDC86 SNORD58C CD300A PRDM13 THEM6 BRD9 HGF NETO2 FBXO11 PGRMC2 ADM RPL17-C18orf32 MAN1C1 TAF4B RRS1 PTRH2 RMND1 BRD3OS
TMEM177 PRR3 INSIG1 CENPI TMEM231 RPL28 FHOD1 NLE1 NUP210 WT1 GEMIN6 RCL1 TRIP13 CEP68 DPY19L2P2 NFE2 SAC3D1 KIF21B AUH GPD1L TUBA4A LTB POLR1G PRDX4 LONRF1
APEX1 CEBPA HMGCR SIGMAR1 CLEC11A CAMKK2 IFT25 TIMM9 IFRD2 HK2 FBXO41 SETD6 MCM3AP-AS1 NXT1 POLR2H ATR ADGRA3 TMEM186 GEMIN4 LETM1 SRSF8 TUBB6 MIR636 PUS1 POGLUT1
SRSF7 LSS FUT7 CISH CIDEB SLC6A8 PLOD2 KIAA0930 SNORD58A TWNK MAP4 CHST12 STRA13 CCPG1 TRMT2A MYC KLF11 MTCL2 SNORD58B COX20 SLC16A1 PPAN SF1 PMM2 TMCO6
DNAAF4-CCPG1 DKC1 GALNT11 AGPAT5 RPL17 TIMM8A NIP7 KBTBD11 EIF4G1 RNF44 BYSL CBX6 SNORA73A LPAR6 AKAP1 NAT10 REXO4 GART NOP16 PRTN3 DCTPP1 SNHG20 SLC16A3 DLEU1 COLGALT1
SNORA56 PCYOX1L ENTR1 ALDH18A1 RAB40B PRPF39 CD69 RBM38 KNOP1 WDR3 NASP IDI1 HILPDA SLC19A1 DHCR24 EXOSC2 SCARNA16 MIR664B JPT2 SNHG3 DDX11 SLC4A7 LRP8 COQ8A TUBB
RPL37A DARS2 TMEM97 CBFA2T3 NSDHL C11orf21 TRIM14 ZNF529 FRY SLCO4A1 PLCXD1 TTLL12 HDHD5 WDR43 TERT TRIM27 FSCN1 PA2G4 LPCAT4 TSEN2 POLR1E SLC7A6 PNP PLIN2 CLUH
GINS2 PPAN-P2RY11 SCO2 SOX4 UNG HTRA2 SYNCRIP GFI1 MNT GATA2 PRORP PCOLCE2 HMOX2 NOP2 MAT2A CCDC85B POLG2 CD14 POLR1C POLE2 KIAA0485 IPO7 NEFH PDCD11 URB2
TLCD3A RRM2 SLC39A4 CCNE2 TBC1D30 SPN BCL11A FASN METTL1 PPRC1 ELOVL6 PDIA5 HMGCS1 MRPS2 CCNE1 UTP25 VCAN SLC29A2 HGH1 PNO1 PFAS SLC25A17 LYL1 SRSF2 PUS7
PPAT UBL4A NTAQ1 RGS19 QKI MRTO4 SQLE RBFA AP2B1 AMD1 RUSC1 FUT4 TNF EIF3M CTSG

Up in HL60 cells (274):
ABCA1 ABHD3 ACBD3 ACSL1 ACVR1 AHSA1 ALAS1 ANXA1 ARAP2 ARID5B ARK2N ARL4C ATG5 ATP2C1 ATP6V0A1 ATP6V1A ATP6V1B2 AVIL AVPI1 BAG2 BAG3 BCL2A1 BCL3 BIRC3 BNIP1
BRF2 BST2 BTN2A2 CACYBP CAP2 CASP1 CASP4 CD83 CFLAR CHN2 CHORDC1 CLK1 COL4A2 CPM CREB1 CREBBP CREM CRYZ CSRNP2 CTSK CYLD DDIT3 DDX3X DGUOK DKK2
DNAJA1 DNAJA4 DNAJB1 DNAJB4 DNAJB6 DOCK4 DOK2 DUSP1 DUSP4 EFNB2 EGR3 EIF5 ENGASE ENPP2 FAS FCAR FCGR2A FCMR FILIP1L FKBP4 FMO5 FOS FOSB FTH1 FXR1
G0S2 GABARAPL1 GABARAPL3 GCC1 GNS GPR18 GTF3C3 H2AC17 HIBCH HIF1A HIKESHI HIVEP1 HIVEP2 HOXA10-HOXA9 HOXA5 HOXA9 HRH1 HSP90AA1 HSP90AB1 HSPA1A HSPA1B HSPA4 HSPA4L HSPA5 HSPA6
HSPA8 HSPB1 HSPD1 HSPE1 HSPH1 ID2 ID2B IER5 IFIH1 IFIT1 IFIT2 IFIT3 IFNGR1 IFRD1 IFT46 IL10RA IL13RA1 IL1R1 IL1RN IL24 IL6ST INHBE ISG15 ISG20 JMJD6
KANSL1L KDM6A KIAA0513 KLF4 KLHL12 KRCC1 KYNU LAMB3 LARP4 LAX1 LLGL2 LPAR2 LRIF1 LYN MAP3K14 MAP3K2 MAPK14 MARK3 MBNL2 MBOAT7 MCL1 MEF2C MICOS10P1 MIR196B MIR612
MR1 MRPL18 MS4A6A MTF1 MTHFS MUM1 MYO5C N4BP2L2 NCOA2 NEAT1 NECAB2 NFKB2 NFKBIA NFKBIE NGRN NR4A1 NR4A2 NR4A3 NRIP1 NUDC NUDT4 NXT2 OSM P4HA2 PAPOLA
PDE4B PDE4D PICALM PILRA PLOD1 PLS1 PLSCR1 PMAIP1 PNOC POLB PPID PPP1R10 PPP1R15A PPP1R16B PRKACB PSEN1 PTGS2 PTPN22 PTX3 QPCT RANGAP1 RBM23 RBM48 REEP1 REL
RELB RGPD3 RGPD4 RGPD5 RGPD6 RGPD8 RGS2 RHOH RIPK2 RNF146 RNFT1 RUBCNL SAMSN1 SATB1 SAXO6 SCYL2 SEC23IP SELENOW SERPINH1 SGK1 SGPL1 SH2D2A SH3BP5 SIK3 SIPA1L1
SKIL SLC3A2 SLC5A3 SLC7A11 SMPDL3A SNAP23 SNORA29 SNORD14C SNORD14D SOS1 SOS2 SPAST SPATS2L SPR SPRY4 SQSTM1 ST13 ST20 ST20-MTHFS STIP1 SYNJ1 TAB2 TAOK3 TBC1D3P1-DHX40P1 TCP1
TECPR2 TES THBS1 TLK2 TLR4 TMEM135 TNFAIP3 TNFAIP6 TNFSF14 TPM1 TRAF3IP3 TWF1 TXNIP UBBP1 UBBP4 UBE2B UBE2H USP34 VAV3 ZC3HAV1 ZNF222 ZNF24 ZNF473 ZSWIM8-AS1

Down in MCF7 cells (116):
ACKR3, AGGF1, ALDH1B1, AMD1, ARL4C, ATF5, B3GNT2, BICD2, BRD3OS, BRINP3, C1GALT1C1, C1orf216, CA2, CANT1, CBX6, CCNE1, CCNE2, CDC25A, CDC42EP2, CHPF2, CXCL12, DIPK1A, DKK1, DLEU1, ECI2,
EGR3, ELF3, ENDOD1, ERVMER34-1, FAM20B, FEN1, GABPB1-IT1, GALNT11, GEMIN4, GEMIN6, GJA1, GMNN, H2AX, H2BC10, H2BC4, H2BC6, H2BC7, H2BC8, HILPDA, IMP3, KBTBD4, KCNS3, LHX2, LMNB1, LRFN4,
LRP8, MANEA, MAT2A, MCAM, MCM3, MCM3AP-AS1, MED22, MEGF9, MEN1, MEPCE, MID1, MIR636, MOGS, MSH6, MSL1, MTCL2, NCALD, NFATC2IP, NPY1R, NR2F2, NT5DC2, NUP62, OAZ2, PCNA, PGRMC2,
PIK3R1, PIMREG, POLE2, PPIF, PRORP, PRR15L, PRSS23, PSRC1, PTPMT1, RALGDS, RBM12, RPL31, SACS, SBNO1, SETD6, SFN, SKP2, SLC61A1, SNHG3, SNN, SNORA73A, SPAG5, SPIN2A, SPIN2B, SRSF2,
SRSF5, TACSTD2, TIMM8A, TMEM164, TPBG, TPST2, TUBB, TUBB3, TUBB4B, UBE4B, UBL4A, UNG, USP46, WDR6, WWP1, ZC3HAV1

Up in MCF7 cells (242):
CYLD, NFKBIE, SYNGR3, HSPA1A, CLK1, BTN2A2, ERCC4, PPP1R15A, BTN2A1, HSPA4L, EIF2AK3, EFNA1, KDM6A, PMAIP1, GADD45B, ETS2, INTS6, KDM4A, BMAL1, LMO4, RBM48, NFKB2, DTNA, P4HA2, NEDD9,
GCC1, LOC101060181, IFRD1, KLF10, ZNF292, RLF, ZNF217, GPRASP1, GADD45A, ZNF263, ASNS, BHLHE40, ID4, NKX3-1, TNFRSF12A, ZNF571, NFIL3, MBNL2, HBP1, MIR637, CSRP2, SERPINH1, DUSP1, VLDLR, GGNBP2,
IL6ST, OGA, DHRS2, OASL, ANKRD12, PER2, SLC35F2, SH3BGR, MOK, ATP2C2, SPRED2, LINS1, FBXO28, VEGFA, BCL3, KRCC1, TANK, UBE2H, ULBP2, RCHY1, ZRSR2, SLC3A2, TOGARAM1, ZNF184, ZNF394,
RND1, EPHA2, TNS3, BCOR, NUAK1, MED13L, TXNIP, CDK17, SLC16A6, MAFF, CLIC4, DNAJB6, ZNF654, RNFT1, LTB, ZNF23, TNFRSF10B, BRAP, TRIB1, SIRT1, KLF9, DNAJB1, KLF7, FOXO3B, FNDC3B,
TES, TRIM2, FOXO3, SOCS2, RFPL2, FERRY3, PMEPA1, AMOTL2, SERTAD2, RASGRP1, SLC1A4, CNOT4, RELB, SRCAP, PLA2G4C, PHLDA1, GDF15, GABPB1, DNAJB9, REL, TRIB3, ISG20, RCAN1, ZNF821, RIGI,
ZNF44, CHAC1, TSC22D3, SLC7A1, SLC30A1, ST3GAL5, ITGAM, PTCH1, MCL1, DNAJB4, TBC1D3P1-DHX40P1, BTG1, UBC, SNAPC1, CD55, MAP3K8, SPRY4, VEZF1, HSPA6, ZNF408, KDM3A, KLF6, PPM1E, SMIM7, DDIT4,
TUFT1, ARK2N, MAU2, AKIP1, PLPP3, DLX2, JUN, NUAK2, ARID5B, CEBPB, OPTN, ATF3, DDIT3, LINC00921, NR3C1, ZNF140, ZCCHC8, LINC00623, ICAM1, DAPK3, TGIF1, RIOK3, ARHGAP29, CHORDC1, TRIM16,
FOXO1, ANKRD11, MYC, N4BP2L2, SLC2A6, ZMYM5, TAP1, ZNF473, FGD6, IFIH1, PYROXD1, INHBE, LRIF1, PCK2, CYP1A1, TNF, ZNF12, ZKSCAN4, ID2, HIVEP1, BIRC3, ZNF329, HERPUD1, CCN2, PNRC1,
SMAD6, TNFAIP3, HIVEP2, ENC1, ADM, CCN1, SLC7A11, HSPH1, CLK4, LRRC8D, EIF5, KIAA0513, NFKBIA, CYP1B1, UVRAG, CHIC2, ID3, IER5, ARHGAP5, CCNG2, IRF1, JUNB, RSRC2, EGR1, STK38L,
FICD, TSC22D1, HSPA1B, DNAJC6, PSPH, MAP1LC3B, DNAJA1, ID1, DHRS3, CEBPG, GOLGB1, ZNF518A, NIPBL, IFNGR1, MYBL1, SAMD4A, HSPA13

Down in PC3 cells (722):
TMCO6, RACK1, TCTN3, PTBP1, SMC3, CENPA, ATF5, PAGR1, TM9SF4, PHTF1, DCAKD, MFN1, SLC5A6, UXS1, FKBP1A, KPNA1, OAZ1, APMAP, RNF130, KIF14, CANT1, MKI67, EXT1, TMED2, ALDH7A1,
FUT8, EEF1D, CDCA4, ACTR1A, P2RY2, KLC1, CXXC1, F2RL1, TKT, CYB5B, NDUFB7, RPN2, TOP2A, NUP62, TFCP2, PRKCD, WDR77, RAB1A, RER1, LPAR1, CLINT1, CDC27, PPIF, STAT1, PLEC,
KDELR1, NDUFV1, PSMB8, MIR1244-3, SRSF5, NBPF9, ORMDL2, IMPA2, SIX2, SEL1L3, SENP2, BSG, FGFBP1, SNORD10, NBPF12, UBTF, PSAP, BORA, NREP, KLHDC3, KPNA2, ID1, TACSTD2, OAZ2, H2BC10,
AURKA, HMGA2, SPHAR, ITGA2, PQBP1, ATP6V0E1, SYNCRIP, ARPC4, PEG10, PIMREG, BLVRA, FH, ANAPC5, CLIC4, GNS, FBXW2, NOX5, SRSF6, LYSET, SSNA1, LMNB1, EFCAB14, SNORA67, MRPL34, UQCRC2,
LPCAT1, PXDN, PIK3CA, HPCAL1, SRD5A1, LTBP1, LAMP1, CAMK2G, MEPCE, NOTCH2, UBE2N, SNRPN, LOC100996724, COX6B1, FEN1, ZWILCH, PGD, H2BC9, DDX24, SNORD95, SRSF7, PRKX, ERLIN1, OAS3, SRGN,
PDIA5, BIRC5, COL13A1, ERG28, PSEN1, YIPF5, CHURC1-FNTB, AP1S2, TUBB, EXOSC2, RPA1, SIVA1, NT5DC2, P4HB, TSPAN3, SLX1A-SULT1A3, AREL1, DLEU1, TBC1D10B, HJURP, ATP13A3, TREX2, PPP2R1A, CSNK2A1, GSTM4,
SLC61A1, GLRX3, AURKB, GPS1, CLIC1, UROD, HDAC6, DIMT1, PPP1CA, TUBB6, USP46, NUS1, TNC, IMP3, SLX1B-SULT1A4, AK2, PDXK, SPATS2L, HMG20B, TSPAN1, ENO1, SBNO1, LIMD1, DDOST, NPC2,
HNRNPAB, CRIP2, PRKDC, FARSA, SLC27A5, SPAG9, SEC24C, AP3B1, ARF5, INHBB, DNASE2, MALL, PLK1, SDC1, CAPG, MIR1244-2, MTCL2, CCNE2, SPRY1, HNRNPDL, PANK4, GAPDH, POLE3, IFITM2, RAC2,
TRAPPC2L, ARPC1A, WIPI1, SYNGR2, ARF6, MIR1178, APRT, SLC16A1, SYPL1, UPK3BL1, H2AC18, UMPS, PSMC3, TRMT2B, SEC11A, TUBA1B, CCNE1, CA12, DUSP5, NUP93, CALM2, UBE2L3, H2BC8, MPDU1, RNH1,
ANKRD27, NFYA, G0S2, CALM3, FASN, TRRAP, ST3GAL1, MIR1244-1, TRAM1, RBX1, PDCD5, PGRMC1, MARCKSL1, SLC35E1, SMARCA2, SPRY4, MAP3K7, H2BC4, SNURF, GULP1, SRSF4, BCL2L1, TIMM17A, MGAT1, MRPS12,
PKP4, SRSF10, EXOSC4, PFN1, ERMP1, SNRNP40, RAB4A, SZRD1, DDX3X, TUBB2A, ITGA6, ILF3, GEMIN4, RRS1, LY6E, AIP, SERPIND1, CDS2, AGA, TUBB4B, EIF4A1, TFDP1, PGK1, HNRNPR, CDK1,
MSH6, PTPN11, CLPTM1, GALNT11, DHX15, FAH, HNRNPF, MCM4, CHD1L, MPST, EIF6, SNORD35A, NR2F1, HMGA1, SPAG5, LSM7, RFC5, EIF2S3, MRPL23, SHMT2, IL17RC, MGAT5, MCAM, LOC101060321, VDAC3,
TNFRSF21, KRT19, GLOD4, WRAP53, SEC23A, NBPF10, MAP2K4, DNPH1, M6PR, COMMD10, NBPF7P, UBE4B, LPAR2, SQLE, CUL3, CLDN3, TIMM23, GTF2H4, SRSF3, LIPA, ALDOC, CEP55, GNL3L, BLTP2, ANP32A,
SNORD32A, MCM3, PIH1D1, SSX2IP, ADISSP, SLC25A11, SNORD96A, RRAGA, PFDN5, UBE2G2, TUG1, NSD2, TGOLN2, STRA13, PRPF4, PHB1, CDCA3, APEX1, DBI, S100A11, CD164, CDCA8, UCK2, NUS1P3, CD44,
SUMO2, S100A13, LOC100505991, DHX9, CUL4B, BUB1, SNORA48, MAT2A, POLR2J3, SRSF1, C1orf216, MAPK1, FOSL1, TUBB3, ABT1, ACTN1, TXN2, GRAMD2B, PAXIP1, IDH3G, SNORD33, TSFM, PRPF31, CKLF-CMTM1, NUDT21,
PEBP1, ASF1B, HADHA, POLR3K, HMGB3, TSN, NEK1, CDH11, SLC4A7, USP21, LOC101060389, YWHAE, PRP4K, MBTPS2, CDK2, BLCAP, SEC23IP, PMS2P3, GANAB, CCNA2, MIR3658, RPL39L, JAG2, CAPN7, JPT1,
NBPF14, NIPSNAP1, FNTB, HMGB1, PI3, POLR2J4, CKLF, AMD1, NASP, CNPY2, SKIC3, CLDN4, NOP16, SLC23A2, KIF20A, SPTLC1, TMEM230, APLP2, SULT1A3, H2BC5, ALDH18A1, TDP1, H2BC12L, FST, SMARCA4,
MIR636, RPS6, ATXN7L3B, NUDT2, ATP5MC3, AKAP1, CAD, FTSJ1, EIF4G1, GADD45GIP1, PPIB, SLIT2, SUMO3, CNOT8, DPP4, TAF9B, SNORD34, FXYD5, NARF, EXOSC5, GCN1, TBC1D3, DAD1, MCM7, POLR2E,
LINC00273, FZD4, CHST12, RRM1, CLDN7, HIPK2, DPAGT1, PHTF2, DCUN1D4, MET, NEK2, PPARG, ELP5, NPEPPS, NAGK, UBE2S, NRP1, PLAT, CENPI, CENPE, HILPDA, FZD8, LRP8, AK4, GFPT1,
PRKY, ITM2C, RAD54L, TUBB2B, PEX11B, ATP1A1, SNORD107, ENDOD1, SKP2, FUS, IGFBP6, GIGYF2, KIF2C, TMX1, CAMKK2, COPA, RBFOX2, NUP50, GNL3, ASPH, H2BC6, IFITM3, MIR4691, CENPF, CD46,
PPIE, RPL13AP5, YWHAH, NBPF11, EIF5A, TOR1AIP1, GDI2, ALDH3A2, UBE2M, LOC440434, RPL11, STX10, CALM1, ZNHIT1, METTL3, NCAPD2, TM4SF1, POLR1C, PHLDA1, SELENOT, GLE1, VTI1B, TM9SF1, METTL13, LSM4,
CALU, RAD17, TMPO, CASP2, MYL6, TRIM27, SLC29A1, NONO, YWHAZ, SLC10A3, SLC16A3, VKORC1, ECI2, ARF1, ATP6V1A, ITGBL1, RRAS2, ARFGEF1, TLCD3A, MRPS18B, RYK, IGFBP4, NEDD8, MACROH2A1, MPZL1,
MRPS2, LSM2, GTF2I, KIF23, CASK, COMT, PIGC, SRC, CD59, SSR2, UBAP2L, C1GALT1C1, TBCB, FZD2, DUSP4, ASPM, B3GALNT1, NDUFA13, PRKAG2, SEL1L, PSRC1, H2AC19, SMARCC1, CDC123, PSAT1,
RPS7, WDR1, RNASE4, B3GNT2, DNAJC22, MSL1, NXT1, NUP85, AGPAT2, GTSE1, RABAC1, EMP3, MGST2, SNORD19B, SRSF2, POGLUT2, UBR5, TRAPPC12, TIMM23B, HAUS7, PLK4, PTK2, PTMA, ISOC2, KRIT1,
ATM, OGDH, NRBP1, PDIA6, GOLIM4, PWARSN, ELOVL1, TBC1D3F, PLAU, SCO2, IL13RA1, TSPAN4, EIF4EBP2, MRTO4, PSMB5, DDAH2, HNRNPC, COMMD4, TUSC3, LOC100996761, CCNF, CDC25B, GBX2, DCAF16, TSR1,
OBSL1, POLR2J2, ACTB, TRBC1, ITPR3, RHOC, ILF2, MGAT4B, KIF15, GPSM2, SFN, MTMR1, DSN1, BCL7A, EIF3B, G6PC3, DLG1, HYAL2, NUSAP1, NBPF8, ACTR5, LGALS3BP, RBM4B, ACLY, DAZAP2,
B2M, COA1, FARS2, MED6, PTPRF, NBPF15, LOC728026, GRPR, ERCC6L, SNRPC, CD9, MIR4745, RBBP4, TAGLN2, S100A4, MACF1, TBL1X, PSME4, RNASEH2A, RPL10, CIT, SULT1A4, VANGL1, CARHSP1, SNORA70,
NID1, B3GAT3, RBM12, MRPL11, DYNLRB1, RPL13A, GLUL, XPO7, PUDP, PRMT1, EXOC5, OVOL2, EFNA4, SMAD3, KDELR3, RPL13AP6, RTN3, NDUFS8, TIMP1, SLC52A2, PDE4DIP, CAT, LOC100506248, SF3B5, ACTG1,
HSDL2, FLAD1, PKM, ZFYVE21, MIR3620, H2BC7, OTUB1, DCTN1, COL6A3, XPNPEP1, FBXO5, TECR, COIL, COPE, BCAP31, ABCC10, POLR2J, LAMA3, SCAMP1, GINS4, UQCR10, DHPS

Up in PC3 cells (552):
PLEKHF2, MYC, ISL1, SPHK2, COL7A1, AVPI1, RECQL5, NR4A3, PARP12, SPEN, OARD1, TMEM135, IFNGR1, AHI1, TNFRSF10B, INHBA, EEF1D, IRF1, ZNF394, CDKL3, MRPS31, CHRNA5, IL11, UBE2B, REST,
STK38L, KDM2A, NUDT4, AOPEP, RIOK3, KMO, DST, ZKSCAN4, BANP, LSG1, SMIM7, ANKRD12, CHAC1, STAM2, KCNJ2, ZNF239, KLF10, ARHGAP5, STOML1, OSBPL1A, NR4A2, NR3C1, ANKRA2, FXR1, GMEB2,
KCTD13, PRMT3, SGK1, BAG2, SLC5A3, HEG1, SSUH2, BIRC3, ABHD3, ZNF432, SLC30A1, PIP5K1A, CXCL6, TGDS, ATF3, NR1D2, RBKS, DZANK1, KLF2, PER1, SYNM, GPRASP1, KDM5A, LIF, ST13,
AKIP1, UBBP1, HOXA1, PPM1D, SP110, PMEPA1, SKIL, RPL37A, OASL, BMAL1, HIVEP1, EPS15L1, HIBCH, UBE2D1, CXCL1, ATXN1, ANK3, RLF, HSPBAP1, CYP1A1, EGR2, ESRRG, ARID5B, NFIL3, CLN5,
LMAN2L, GADD45A, ZNF175, SEL1L2, LOC100506639, ZNF45, ZNF764, UBC, RND3, BBS1, GPR37, ZC3HAV1, AMIGO2, TUFT1, MAST4, HSPA1B, TBX3, MEIS3P1, ZNF250, PTGER4, ZBTB10, DNAJB6, ERI2, UPP1, FKBP4,
RGL1, PYROXD1, HINFP, USP15, ELF1, ZNF227, ICAM1, JUNB, JMJD6, DHRS2, DYNC2LI1, SETD2, CYP1B1, BTN2A2, ZNF10, RPS11, SLC3A1, RHOB, IRS2, DUSP1, JADE1, AZI2, SETDB1, GARRE1, MLF1,
RYBP, ZNF274, BDNF, SMAD7, PRKAB2, BRAP, APC, UBAP1, MAP3K14, IFIT2, NEAT1, DMXL1, YTHDC1, HSPA1A, ZBTB20, MMP16, PHYH, MICB, SMPDL3A, ZFP36, ZNF16, SPATA7, EIF2B5, ZKSCAN5, ATP2C1,
BACH1, MAFF, ZNF586, C10orf88, CSTF3, ABRAXAS2, GEM, ERVK3-2, DNAJB2, XBP1, MINPP1, PTHLH, ZSCAN9, ARL14, HECTD4, ASXL2, KLF4, IGFBP3, FAM169A, GATAD1, ZNF20, GABARAPL1, TMEM47, CCNT2, ENGASE,
ZNF79, DNAJC12, TXNIP, BCOR, DUSP10, ETS2, DUSP8, ZNF189, MARCHF7, PER2, TOGARAM1, IL33R, ARG2, DHRS3, RBM22, ZNF419, THAP10, CXCL3, CDKN1A, PPP1R15A, MAU2, ING3, MROH7-TTC4, ZBTB35, SMOX,
SIK1, CEBPB, ZBTB43, AZIN1, GPATCH8, ZNF184, PPME1, ZNF426, HSPA1L, NUDT9, IFT38, TANK, VAMP4, ZNF137P, SLBP, PELI1, ADCK2, TSLIG2, APPBP2, ACKR3, ANKLE2, VCPKMT, ZNF235, ZNF35, PUS3,
SNAI2, SNAPC1, HSPH1, ZNF267, ZNF408, LOC100507577, RNF43, PDE4B, ZNF606, RSL1D1, CRYAB, ZNF304, NFKBIA, HERPUD1, LONP2, YY1AP1, SIK3, BHLHE40, RPLP2, BAMBI, BLZF1, AMOTL2, RCHY1, ACSL3, GPRC5B,
SCYL3, NUDT4B, GOLGA4, LINS1, NME5, ZNF625-ZNF20, MCL1, GADD45B, SLC7A5, NR1D1, KDM6A, TCF3, MID1, TMEM268, IL6, NFKBIE, AFF1, ABTB2, IER5, CCL20, LRIF1, PHF8, PRKD1, SMG8, HSPB1,
STX16, TMCC1, ZNF277, RBM48, NRIP1, SFPQ, HIKESHI, CSRP2, TFG, CHORDC1, CNOT4, ID2, FOXO1, CHIC2, HERC4, DPF2, OR7E14P, PPM1B, ADNP2, ZSCAN26, BCL3, PLAC1, RUNX3, HSPA6, FAM117A,
TMEM97, RFPL2, GPN1, STC2, DHRS9, BCL6, C3orf52, PAWR, FAM13A, THRA, DLX2, GABARAPL3, HSPA4, BRF2, NOTCH1, ID3, CCN2, PMAIP1, ARHGEF18, CXCL2, N4BP2L2, RND1, DYRK2, ZBTB38, ADCY7,
TNFAIP3, SLC16A6, DNAJB1, CD83, POLI, SNX3, SLC19A2, ATP6V1C1, ZSCAN12, ZNF23, SERPINH1, CHN2, IL24, RFPL3, PDZD2, P4HA2, DYRK3, MTHFD2L, IL6R, NEDD9, ZNF473, MUM1, ADM, BAG3, FLRT3,
TNIP1, CYLD, BIRC2, SQOR, PPP1R12A, GOLPH3L, AP5S1, BCL10, CAP2, TIPARP, SPRY2, JUN, IL7R, BCL2L13, PRDM4, ACVR2A, TMEM41B, TRMT1L, CLDN1, ZNF337, ZNF44, TGFBI, ZMYM5, LYST, HSPB8,
CDC42EP3, ATG14, ZNF442, SUPT20H, HDAC9, PI4K2A, HSD17B7, HMGCR, DDIT3, UBBP4, MERTK, TENT5A, TBPL1, CLK1, CXCL8, ARL4C, CITED2, ZNF14, DNAJA1, SIRT1, SQSTM1, JAG1, NKIRAS2, ZNF180, ZNF112,
CSGALNACT2, CPM, ARK2N, ACTMAP, TPM1, MTSS1, RELB, OSBPL3, EDN1, RSRC2, ZNF329, IL15, CACYBP, ARID4B, CLK4, THAP1, GRSF1, DNAJB9, TSC22D3, MICA, LOC101060181, GATA3, OAZ3, SYF2, KRCC1,
BAZ2B, ZNF197, TSC22D1, PID1, HSPA4L, TTC4, ATAD2B, AHR, CLU, SOCS2, STYK1, ZNF133, SAT1, TRIM26, FGF2, TRIM2, NAP1L3, MITF, CYP39A1, GPR107, RPL14, LARP4, ZNF292, MYNN, DNAJB4,
UBXN7, ZNF7, TICAM1, PIM1, RIOK2, JMJD1C, DDIT4, ZNF804A, SLC12A7, RRAS2, GAS1, COL1A1, ZNF571, SLC8B1, ZNF8, PCLO, MATCAP2, PTGS2, GAD1, RPL38, NIPBL, RNF6, OXTR, ZCCHC10, SLC3A2,
USPL1, KLF7, MSX1, RAB11FIP1, CASP4, CDK17, INTS7, DCP1A, COPS2, BID, ZNF350, ATG5, AKAP17A, VPS37C, HRH1, SPATA2, FBXO28, CASP7, UTP14C, SH3BGR, GIN1, TXNL4B, SATB1, NXT2, GLS,
RAI2, ZNF136, ZNF211, XK, MIR612, MROH7, EFNA1, RNF19B, ARHGEF3, CYTH1, GATA6, ALOXE3, ACBD3, MBNL2, ZNF671, ENC1, IL6ST, ASCC1, SMAD1, NKRF, NUAK2, SNAP23, CPEB3, TSPYL2, TSPAN31,
TRIM68, NUAK1

Compound: puromycin
